BRD-K40175214_torin-1_HEPG2_24_h_1.11_um
Homo sapiens, Harmonizome dataset LINCS L1000 CMAP Signatures of Differentially Expressed Genes for Small Molecules

Set type: small molecule perturbation
Association: gene-small molecule associations by differential expression of gene following small molecule perturbation
Measurement: gene expression by L1000 assay

Increased expression (83):
- PLCB1 (phospholipase C beta 1)
- TPM1 (tropomyosin 1)
- DST (dystonin)
- GCNT3 (glucosaminyl (N-acetyl) transferase 3, mucin type)
- WDR45 (WD repeat domain 45)
- LGALS8 (galectin 8)
- RIOK3 (RIO kinase 3)
- MS4A1 (membrane spanning 4-domains A1)
- FGG (fibrinogen gamma chain)
- CAMK2N1 (calcium/calmodulin dependent protein kinase II inhibitor 1)
- SERINC5 (serine incorporator 5)
- LPXN (leupaxin)
- EVI2A (ecotropic viral integration site 2A)
- ERBB3 (erb-b2 receptor tyrosine kinase 3)
- RGS10 (regulator of G protein signaling 10)
- GBE1 (1,4-alpha-glucan branching enzyme 1)
- EDN1 (endothelin 1)
- CCN2 (cellular communication network factor 2)
- REG1A (regenerating family member 1 alpha)
- NPC1 (NPC intracellular cholesterol transporter 1)
- CCN1 (cellular communication network factor 1)
- TIAM1 (TIAM Rac1 associated GEF 1)
- DAB2 (DAB adaptor protein 2)
- LRRFIP1 (LRR binding FLII interacting protein 1)
- SGK1 (serum/glucocorticoid regulated kinase 1)
- GOLGA8A (golgin A8 family member A)
- WDTC1 (WD and tetratricopeptide repeats 1)
- CST1 (cystatin SN)
- NT5E (5'-nucleotidase ecto)
- POLR1D (RNA polymerase I and III subunit D)
- THBS1 (thrombospondin 1)
- AQP3 (aquaporin 3 (Gill blood group))
- TCN1 (transcobalamin 1)
- IRS2 (insulin receptor substrate 2)
- RB1CC1 (RB1 inducible coiled-coil 1)
- ABCC3 (ATP binding cassette subfamily C member 3)
- IER3 (immediate early response 3)
- EPS8 (EGFR pathway substrate 8, signaling adaptor)
- EIF3D (eukaryotic translation initiation factor 3 subunit D)
- DUSP10 (dual specificity phosphatase 10)
- LPIN2 (lipin 2)
- CD55 (CD55 molecule (Cromer blood group))
- LEF1 (lymphoid enhancer binding factor 1)
- NPIPB3 (nuclear pore complex interacting protein family member B3)
- TM4SF1 (transmembrane 4 L six family member 1)
- PPBP (pro-platelet basic protein)
- MAFF (MAF bZIP transcription factor F)
- H1-0 (H1.0 linker histone)
- LGR5 (leucine rich repeat containing G protein-coupled receptor 5)
- AGTR1 (angiotensin II receptor type 1)
- KCNMA1 (potassium calcium-activated channel subfamily M alpha 1)
- YBX3 (Y-box binding protein 3)
- TFF1 (trefoil factor 1)
- F2RL1 (F2R like trypsin receptor 1)
- CXCL8 (C-X-C motif chemokine ligand 8)
- CD58 (CD58 molecule)
- PDK4 (pyruvate dehydrogenase kinase 4)
- PIK3IP1 (phosphoinositide-3-kinase interacting protein 1)
- GUSBP3 (GUSB pseudogene 3)
- FCMR (Fc mu receptor)
- GLRX (glutaredoxin)
- CDK19 (cyclin dependent kinase 19)
- LOC100272216
- CD9 (CD9 molecule)
- PRKCA (protein kinase C alpha)
- SMAD3 (SMAD family member 3)
- TBC1D4 (TBC1 domain family member 4)
- ENO2 (enolase 2)
- TIMP3 (TIMP metallopeptidase inhibitor 3)
- SPTBN1 (spectrin beta, non-erythrocytic 1)
- CYTH1 (cytohesin 1)
- ITGB5 (integrin subunit beta 5)
- TGFBR2 (transforming growth factor beta receptor 2)
- SQSTM1 (sequestosome 1)
- GULP1 (GULP PTB domain containing engulfment adaptor 1)
- PXDC1 (PX domain containing 1)
- ACTN1 (actinin alpha 1)
- IGHM (immunoglobulin heavy constant mu)
- FN1 (fibronectin 1)
- FOLH1 (folate hydrolase 1)
- 1060P11.3
- MTSS1 (MTSS I-BAR domain containing 1)
- FHL2 (four and a half LIM domains 2)

Decreased expression (87):
BIRC5 MYCBP MSMO1 MCAM CPE PTTG1 CLU SCD AKR7A3 AURKB GSTP1 ALDH3B2 CYP51A1 CA12 IDI1 DHCR7 ANK2 CDC20 CSRP2 TOP2A FRZB GINS1 GINS2 IGKV4-1 CDC6
IGL ID1 UBE2C GPM6B AQP1 FABP5 RRM2 IGKV1-5 RFC5 TPSAB1 B3GNT1 CDC42 CHEK2 EBP MFAP4 SKP2 EZH2 DCN TOR3A MYBL2 CXCL10 CENPU COL3A1 SMAD1 MCM10
HMGCS1 TMT1A LUM AKR7A2 IDH2 HMOX1 PPP1R3C HAT1 MELK GCH1 LTF COL1A2 PXMP2 PRDX4 GAL POSTN JCHAIN TRIP13 CXCL9 CDK1 KRT19 DBF4 CETN2 CXCL12 COL1A1
CCNA2 IGLV2-23 DBI NCAPG ID3 ADI1 QDPR PCLAF SQLE DDIT4 ASS1 TPSB2
